Organism: Homo sapiens
Source: Harmonizome dataset Tahoe Therapeutics Tahoe 100M Perturbation Atlas
Set type: drug perturbation
Association: gene-drug perturbation associations by differential expression of gene following drug perturbation
Measurement: gene expression by RNA-seq

Increased expression (100):
HSPA5, HSP90B1, NPM1, NAMPT, ASPH, HSP90AB1, ERO1A, ELL2, BHLHE40, FN1, TFG, RPL4, LAMC2, DCBLD2, HNRNPA2B1, HIF1A, RAD21, FAM13A, TOP2A, MARCHF6, ZNF292, HSPA8, KDM3A, HMGB2, RYBP,
ERRFI1, FXR1, UBA6, TSC22D2, CALM2, MAL2, NAP1L1, CTNNB1, RNF145, EEF1A1, DHX9, NFKB1, USP3, FNDC3B, HNRNPA1, SQSTM1, DYRK1A, ATP1B1, YBX1, G0S2, SPTBN1, CDC73, NCKAP1, MAP4K5, GARS1,
SMG7, NUP58, ANXA5, PAPOLA, MSMO1, QKI, PDIA4, SLC5A3, NFKBIA, ANXA1, RLF, ANXA2, PEG10, MATR3, DHX15, PLAU, PGK1, YTHDC1, RHEB, RPS3, PPP1R15A, DDIT4, G2E3, SUCO, IRF6,
UBC, RPLP0, PTP4A2, TNIP1, NFKBIZ, RACK1, MAP4K4, PPP2R2A, PDIA6, TPM3, TFRC, LAMB3, MBOAT2, SLC25A36, RIPK2, NPTN, RAD23B, MEF2A, CCNL1, ECT2, CLIP4, TXNRD1, TRA2B, TBL1XR1, RPL3

Decreased expression (100):
- POTEF (POTE ankyrin domain family member F)
- FTL (ferritin light chain)
- TMSB10 (thymosin beta 10)
- PTMA (prothymosin alpha)
- LIMCH1 (LIM and calponin homology domains 1)
- LPP (LIM domain containing preferred translocation partner in lipoma)
- SAMD4A (sterile alpha motif domain containing 4A)
- IFI27 (interferon alpha inducible protein 27)
- FBXO32 (F-box protein 32)
- IGFBP3 (insulin like growth factor binding protein 3)
- ACTG1 (actin gamma 1)
- EXT1 (exostosin glycosyltransferase 1)
- SOX4 (SRY-box transcription factor 4)
- RPL35A (ribosomal protein L35a)
- ITGA2 (integrin subunit alpha 2)
- EFNA5 (ephrin A5)
- ERBIN (erbb2 interacting protein)
- IFI6 (interferon alpha inducible protein 6)
- ISG15 (ISG15 ubiquitin like modifier)
- FTH1 (ferritin heavy chain 1)
- TMEM165 (transmembrane protein 165)
- ZBTB20 (zinc finger and BTB domain containing 20)
- P4HA1 (prolyl 4-hydroxylase subunit alpha 1)
- HLA-B (major histocompatibility complex, class I, B)
- ZSWIM6 (zinc finger SWIM-type containing 6)
- RBM47 (RNA binding motif protein 47)
- SMURF1 (SMAD specific E3 ubiquitin protein ligase 1)
- MYO1E (myosin IE)
- IFITM1 (interferon induced transmembrane protein 1)
- TPM4 (tropomyosin 4)
- RNF213 (ring finger protein 213)
- HLA-A (major histocompatibility complex, class I, A)
- CSTB (cystatin B)
- VEGFA (vascular endothelial growth factor A)
- LMO7 (LIM domain 7)
- MX2 (MX dynamin like GTPase 2)
- BASP1 (brain abundant membrane attached signal protein 1)
- YWHAZ (tyrosine 3-monooxygenase/tryptophan 5-monooxygenase activation protein zeta)
- GOLGB1 (golgin B1)
- IFITM3 (interferon induced transmembrane protein 3)
- KMT2C (lysine methyltransferase 2C)
- ETV6 (ETS variant transcription factor 6)
- F3 (coagulation factor III, tissue factor)
- MDK (midkine)
- WSB1 (WD repeat and SOCS box containing 1)
- HSPB1 (heat shock protein family B (small) member 1)
- MAP3K13 (mitogen-activated protein kinase kinase kinase 13)
- RPLP1 (ribosomal protein lateral stalk subunit P1)
- JUP (junction plakoglobin)
- PGBD5 (piggyBac transposable element derived 5)
- RAI14 (retinoic acid induced 14)
- RALGPS2 (Ral GEF with PH domain and SH3 binding motif 2)
- ZFP36L1 (ZFP36 like 1 zinc finger CCCH-type)
- MAML2 (mastermind like transcriptional coactivator 2)
- ARHGEF3 (Rho guanine nucleotide exchange factor 3)
- TANC2 (tetratricopeptide repeat, ankyrin repeat and coiled-coil containing 2)
- UBE2H (ubiquitin conjugating enzyme E2 H)
- IFI16 (interferon gamma inducible protein 16)
- ANKRD17 (ankyrin repeat domain 17)
- LY6E (lymphocyte antigen 6 family member E)
- ARID4B (AT-rich interaction domain 4B)
- ENO2 (enolase 2)
- RPS19 (ribosomal protein S19)
- MICAL3 (microtubule associated monooxygenase, calponin and LIM domain containing 3)
- PLSCR1 (phospholipid scramblase 1)
- DDX60 (DExD/H-box helicase 60)
- TXNIP (thioredoxin interacting protein)
- S100A9 (S100 calcium binding protein A9)
- ATXN1 (ataxin 1)
- RPLP2 (ribosomal protein lateral stalk subunit P2)
- OCLN (occludin)
- RCOR1 (REST corepressor 1)
- DDX60L (DExD/H-box 60 like)
- BMPR2 (bone morphogenetic protein receptor type 2)
- GPRC5A (G protein-coupled receptor class C group 5 member A)
- FBXL20 (F-box and leucine rich repeat protein 20)
- RAB11FIP1 (RAB11 family interacting protein 1)
- P4HB (prolyl 4-hydroxylase subunit beta)
- RPS6 (ribosomal protein S6)
- KDM2A (lysine demethylase 2A)
- SVIL (supervillin)
- TIMP2 (TIMP metallopeptidase inhibitor 2)
- RPL34 (ribosomal protein L34)
- RPL23 (ribosomal protein L23)
- RBM25 (RNA binding motif protein 25)
- LMNA (lamin A/C)
- FBXO34 (F-box protein 34)
- PDLIM5 (PDZ and LIM domain 5)
- SH3KBP1 (SH3 domain containing kinase binding protein 1)
- MX1 (MX dynamin like GTPase 1)
- FNIP1 (folliculin interacting protein 1)
- ARHGAP20 (Rho GTPase activating protein 20)
- CTNND1 (catenin delta 1)
- RRBP1 (ribosome binding protein 1)
- RAD51B (RAD51 paralog B)
- ITCH (itchy E3 ubiquitin protein ligase)
- AKAP9 (A-kinase anchoring protein 9)
- MYO6 (myosin VI)
- MACC1 (MET transcriptional regulator MACC1)
- VCL (vinculin)

Set: Imiquimod (maleate)_NCI-H2347
Imiquimod (maleate) perturbation in NCI-H2347 cell line (Tahoe Therapeutics)
